Organism: Mus musculus (genes given as human orthologs)
Source: Harmonizome dataset RummaGEO Drug Perturbation Signatures
Set type: drug perturbation
Association: gene-drug perturbation associations by differential expression of gene following drug perturbation
Measurement: gene expression by RNA-seq

Increased expression (64):
PRKAR2B SPATA20 CD1D OGDHL SLC17A2 STAB2 MGAT4A HACL1 SLC39A5 KYNU GYPC SCN5A PCOLCE2 HSD17B14 TGFB2 FABP1 FOXQ1 ORM1 CPNE2 CDH6 PLBD1 PNPLA3 PADI2 AOC3 IGF2
ELOVL2 NAP1L5 TCP11 SLC18A1 ABCC4 AADAT SLC36A2 BHLHE40 TSPAN7 ACSS1 PRLR ABCC3 SYTL4 OAT ELOVL6 THRSP PJVK SPTLC3 TPPP MMD FLVCR1 TMPRSS6 SERPINA6 ATP13A4 FASN
PRAP1 DIO1 BAAT CLIC6 MAOA TMEM121 SLC5A6 ACSF2 PLAAT3 GIMD1 MGLL MYH1 ACOT7 PPARG

Decreased expression (102):
ACOT12, ACOX3, ACSM3, ACY3, ADAMTS15, ADH1C, AGT, AIFM3, ALDH9A1, AMACR, ANKRD29, ANXA13, APCS, APOH, ARHGAP15, ARMC12, ASXL3, AZGP1, BCAT1, BHMT2, C13orf42, C9orf152, CADM1, CBS, CD302,
CD36, CHST11, CHST7, CLDN18, CLIP4, CNDP2, CPE, CPQ, CRYZ, CSGALNACT1, CYP2E1, CYP4B1, CYP7B1, DEGS2, DNAJC22, EPHX2, ERC2, ETNPPL, FAM163A, FBXL2, FCAMR, FMO5, FTCD, FUCA2, GALNS,
GHDC, GLT1D1, HRG, HSD17B2, HUNK, IFRD2, IGF2BP1, IRF6, ITIH2, LAP3, LDHD, LRRC15, MOGAT1, MPPED1, MTURN, NEURL1, NEUROG2, NIT1, NQO1, PALS2, PANK1, PCDH1, PCTP, PIGR, PRCP,
PROC, PSAP, PXMP4, RPP40, SDC2, SELENOP, SERPINF2, SLC13A5, SLC17A1, SLC22A6, SLC30A2, SLC7A13, SLCO3A1, SPMIP3, SUGCT, TCERG1L, TIAM2, TM7SF3, TMEM26, TMIGD1, TMPRSS9, TREH, TSKU, UGT3A1, UGT8,
VNN1, WDR81

Set: GSE172020_1_v_3_testosterone_mouse
wt vehicle strain c57bl/6j kidney wild type vs lmon testosterone strain c57bl/6j kidney arlmon/ (RummaGEO, )
Study: GSE172020
Link: https://rummageo.com/term-search?q=GSE172020
